Organism: Homo sapiens
Source: Harmonizome dataset Tahoe Therapeutics Tahoe 100M Perturbation Atlas
Set type: drug perturbation
Association: gene-drug perturbation associations by differential expression of gene following drug perturbation
Measurement: gene expression by RNA-seq

Increased expression (100):
- FRMD6 (FERM domain containing 6)
- HSPA5 (heat shock protein family A (Hsp70) member 5)
- ABL2 (ABL proto-oncogene 2, non-receptor tyrosine kinase)
- HSP90B1 (heat shock protein 90 beta family member 1)
- MCTP1 (multiple C2 and transmembrane domain containing 1)
- SAMD4A (sterile alpha motif domain containing 4A)
- SEMA3A (semaphorin 3A)
- ZEB1 (zinc finger E-box binding homeobox 1)
- ITGB1 (integrin subunit beta 1)
- EXT1 (exostosin glycosyltransferase 1)
- NAV3 (neuron navigator 3)
- UBR5 (ubiquitin protein ligase E3 component n-recognin 5)
- HDAC9 (histone deacetylase 9)
- INTS6 (integrator complex subunit 6)
- NAV2 (neuron navigator 2)
- EEF2 (eukaryotic translation elongation factor 2)
- HIVEP2 (HIVEP zinc finger 2)
- JMJD1C (jumonji domain containing 1C)
- SPTAN1 (spectrin alpha, non-erythrocytic 1)
- KMT2E (lysine methyltransferase 2E (inactive))
- CAPRIN2 (caprin family member 2)
- ZSWIM6 (zinc finger SWIM-type containing 6)
- IGF2BP2 (insulin like growth factor 2 mRNA binding protein 2)
- ELL2 (elongation factor for RNA polymerase II 2)
- NUP58 (nucleoporin 58)
- ZFAND3 (zinc finger AN1-type containing 3)
- CORO1C (coronin 1C)
- AHNAK (AHNAK nucleoprotein)
- FNDC3B (fibronectin type III domain containing 3B)
- NDRG1 (N-myc downstream regulated 1)
- HNRNPA2B1 (heterogeneous nuclear ribonucleoprotein A2/B1)
- RCOR1 (REST corepressor 1)
- ASAP2 (ArfGAP with SH3 domain, ankyrin repeat and PH domain 2)
- AGO2 (argonaute RISC catalytic component 2)
- SPRED2 (sprouty related EVH1 domain containing 2)
- APLP2 (amyloid beta precursor like protein 2)
- RBM39 (RNA binding motif protein 39)
- SGMS2 (sphingomyelin synthase 2)
- DYNC1H1 (dynein cytoplasmic 1 heavy chain 1)
- ETS1 (ETS proto-oncogene 1, transcription factor)
- CANX (calnexin)
- KDM3A (lysine demethylase 3A)
- GFPT2 (glutamine--fructose-6-phosphate transaminase 2)
- DENND1A (DENN domain containing 1A)
- YWHAZ (tyrosine 3-monooxygenase/tryptophan 5-monooxygenase activation protein zeta)
- NABP1 (nucleic acid binding protein 1)
- NFAT5 (nuclear factor of activated T cells 5)
- PSMD2 (proteasome 26S subunit ubiquitin receptor, non-ATPase 2)
- CLTC (clathrin heavy chain)
- ADTRP (androgen dependent TFPI regulating protein)
- MYH9 (myosin heavy chain 9)
- PPP1R15A (protein phosphatase 1 regulatory subunit 15A)
- PARD3 (par-3 family cell polarity regulator)
- OGA (O-GlcNAcase)
- CNOT1 (CCR4-NOT transcription complex subunit 1)
- TRIO (trio Rho guanine nucleotide exchange factor)
- HMGA2 (high mobility group AT-hook 2)
- TTR (transthyretin)
- ARHGAP22 (Rho GTPase activating protein 22)
- TSC22D2 (TSC22 domain family member 2)
- FMNL2 (formin like 2)
- EPB41L2 (erythrocyte membrane protein band 4.1 like 2)
- RYBP (RING1 and YY1 binding protein)
- ANO6 (anoctamin 6)
- ZNF438 (zinc finger protein 438)
- RUNX1 (RUNX family transcription factor 1)
- CTNNA1 (catenin alpha 1)
- ERO1A (endoplasmic reticulum oxidoreductase 1 alpha)
- RAD21 (RAD21 cohesin complex component)
- HERC4 (HECT and RLD domain containing E3 ubiquitin protein ligase 4)
- LPP (LIM domain containing preferred translocation partner in lipoma)
- PSME4 (proteasome activator subunit 4)
- IARS1 (isoleucyl-tRNA synthetase 1)
- ATP13A3 (ATPase 13A3)
- CSNK1A1 (casein kinase 1 alpha 1)
- APP (amyloid beta precursor protein)
- AKAP12 (A-kinase anchoring protein 12)
- DGKI (diacylglycerol kinase iota)
- CCNY (cyclin Y)
- SPAG9 (sperm associated antigen 9)
- NAMPT (nicotinamide phosphoribosyltransferase)
- ZNF292 (zinc finger protein 292)
- HNRNPA1 (heterogeneous nuclear ribonucleoprotein A1)
- SP100 (SP100 nuclear body protein)
- PICALM (phosphatidylinositol binding clathrin assembly protein)
- PTPRG (protein tyrosine phosphatase receptor type G)
- ANK2 (ankyrin 2)
- CDK17 (cyclin dependent kinase 17)
- PTK2 (protein tyrosine kinase 2)
- LAMB3 (laminin subunit beta 3)
- NCKAP1 (NCK associated protein 1)
- GARS1 (glycyl-tRNA synthetase 1)
- USP9X (ubiquitin specific peptidase 9 X-linked)
- OSBPL8 (oxysterol binding protein like 8)
- UBXN7 (UBX domain protein 7)
- ZCCHC7 (zinc finger CCHC-type containing 7)
- EEF1A1 (eukaryotic translation elongation factor 1 alpha 1)
- TEAD1 (TEA domain transcription factor 1)
- HDLBP (high density lipoprotein binding protein)
- CRIM1 (cysteine rich transmembrane BMP regulator 1)

Decreased expression (100):
MT2A, GAPDH, RPL35A, RPS6, HSP90AA1, RPL9, TPT1, RPL7A, ACTG1, RPS8, HMGA1, RPLP2, RPLP1, RPL12, SMURF2, IFI16, RPL30, HSPD1, PFN1, RPS13, RPL37A, RPL8, PTMA, RPL11, PABPC1,
RPL7, RPS29, RPL35, RPS15, RPS19, RPS25, ATP5F1B, TM4SF1, TMSB10, RPS24, S100A2, RPS27A, RPL26, RPL36A, RPS10, RPLP0, CHCHD2, UQCRB, MT1X, G0S2, RPS23, RPL34, RPL28, SHANK1, RPS21,
CALD1, KRR1, KPNB1, RPL32, IFI6, DEK, TUBA1B, MTDH, LDHB, RPL27A, FTL, RPL5, RPL23, RPL10A, TUBB4B, EEF1D, PDIA3, RPL19, TXNRD1, ADAMTS6, RBM25, RPL15, RPS12, GLRX, RPS5,
COX6C, RPS14, SLC38A2, ISG15, ANTXR2, PA2G4, SLC25A3, CCT8, NOP56, FOSL1, RAB3IP, RPL38, IFITM2, SLC25A5, RPL36, COX5A, NUDCD1, TMEM156, TUBA1C, EIF5B, BRAF, EIF2S2, ZBTB20, ARPC2, RPL31

Gene set: Salicylic acid_RKO
Salicylic acid perturbation in RKO cell line (Tahoe Therapeutics)
